Sdi scores highest human genes, PMC6985572 (Table2)
Homo sapiens, Enrichr library Table Mining of CRISPR Studies

Study: PMC6985572
Set type: hits from tables of published CRISPR screens

Genes (30):
DLG4, RAB5A, ANXA1, RHOA, DLG1, JUP, ANK3, ANXA2, MAPT, CTNNB1, STX4, EGFR, APP, HSP90AB1, LRRK2, DAG1, HSPA8, SIRT2, GPER1, CDH2, APOE, CALR, NUMA1, DNM2, SNCA,
PSEN2, ITGB1, VAMP2, EZR, FMR1
